Perturbed factor: PRRX1 (DataSet_03_216)
Species: Homo sapiens
Database: KnockTF
Method: differential expression after knockdown or knockout of a transcription factor or cofactor; direction is not given

Most changed genes, in the source's order (500):
CNN2, SEMA3B, MX1, OSR1, DDAH1, TCFL5, STMN3, TMEM106B, GDF5, AGO2, MSMO1, PSMD10, TOMM34, MPRIP, MAP4K4, BTG2, GABBR2, KLHL12, IFI27, ARID3A, DNAJB9, TPST1, SFT2D3, KDSR, MT1E,
DCP1A, INTS9, F3, CCDC92, NPTX1, ADH1A, HIPK2, CTSO, LRRC8A, DUSP5, FAM149B1, OAZ2, KLHL21, PAPOLA, SEC22C, ISG15, LRP8, PLEKHB2, TTYH3, KRTAP1-3, DRAM1, XYLT2, MYO1D, CREB3L2, SPP1,
SPATA18, YPEL3, PURA, EGR1, LOC648740, H3-3B, PDGFD, MORF4L1, TRAPPC1, CALCOCO1, CANT1, BLCAP, AKR1B1, FOLR3, PANX2, SESN1, BBS1, PPL, KRT19, GMCL1, RXRA, LZIC, STARD5, MT2A, VWCE,
WDR45, BCL2L2, SNX29, EPHA2, KLF13, ZBTB21, CD9, TOB1, TTF2, NDST1, RDH10, KRTAP1-5, BDKRB1, ZCCHC14, BAIAP2L2, PAQR4, DUSP8, SPRY1, MXD4, SLC9D1, AP3S1, SH3BP5L, PLA2G15, CARM1, PLEKHA4,
GDF15, TNFRSF6B, SH3RF1, NECAP2, PPM1F, WDR81, FAM3C, GPC1, IFI6, CEP41, CDKN3, IFITM1, CCDC28A, CABLES2, E2F7, RAB7A, TP53INP1, ZFHX3, CHSY3, ALDH1A3, ST6GALNAC6, TUBA4A, TMEM117, KCTD18, NFYC,
IFIT1, DONSON, TGFBR3, RNF14, CDH10, CDC42EP4, RAP2C, HELZ2, FBXW4, AMY1B, TMEM184B, SLC35G2, CHST3, RNF44, RASA3, TRIM47, GRIN3B, SFRP1, OAF, KLF9, NAB2, MCOLN1, CCND1, KCNK2, AP3M1,
SNAPC1, TM2D1, CRIP1, CMBL, ADAMTSL5, KCTD20, ADPRS, SMAD3, FCGRT, FNDC5, LOC338758, KCTD10, TIMP3, AMY1A, TRIM22, CCBE1, EBF1, EVC, ADA, MFN2, NLGN1, PCMTD2, UBE3B, ARHGAP24, MAFF,
KLHL28, H2AC20, ABHD14B, TSPYL5, IL12A, LPAR1, MAMDC2, PLXNB2, IRAK2, CYTH1, SELENOO, EIF3A, AKIRIN1, NUDT11, PMPCA, CDK5, WNT5B, CTSB, PPP1R13L, CYP26B1, HLA-E, LATS2, GALNT11, GLCE, MAP1LC3B,
FBXL17, GDE1, GIPC1, LRIG1, SPIN4, AFAP1, TPD52L2, LFNG, TMEM158, WDFY2, MCEE, SLFN5, SLC4A11, RECK, MICALL1, AEN, EDN1, ATP6V0D1, KCND1, ORMDL3, FAR1, CD82, ZNF682, ADGRE5, SDC1,
PTGER2, MICB, KRT34, PGPEP1, APOO, MRPL2, RFX5, SLC43A2, IL27RA, IFIT3, PER3, NKIRAS2, ISCU, RRP1B, TFAP2C, SBSN, SLC6A10P, RNPEP, TNFRSF1A, MEX3D, IL17RA, DCK, SIRPA, MMAB, SLC25A37,
NELFA, CLASP1, RBM27, TRIM25, CYB5R1, HOXB2, CHST7, CFD, CTBP1, MAPKAPK2, SLC25A19, ANKLE2, SLC38A7, CCDC125, POLR3B, EPHA4, TNFRSF11B, GRK5, ADAT1, ELK3, MMP1, GOLGA2, SNORA12, SDHA, H19,
TCF7L2, CCNB2, HES4, PIK3IP1, ABCA1, PSMD9, IL32, FRAT2, IKBIP, NEK6, POLR2L, PLSCR4, PIGH, PGM2, MVD, NSMCE2, SLC6A8, ADRA1B, SERTAD1, DEK, DIAPH1, RPUSD3, ZNF106, GALNT15, MXRA7,
GSTM3, CTSF, SNRPD3, BCL6, FOSL1, TERF2IP, GLI3, ARPC1B, SNRK, DUSP1, PSMG2, MEG3, TNFAIP1, PLP2, AFTPH, STK3, CXCL12, PAK1, PGBD3, DPH2, TMBIM1, RAB40B, SRD5A1, CERK, CLDN12,
CNIH3, PDXK, FN1, TMEFF2, MTMR12, MSRB3, NUMB, HTT, PYM1, FHOD1, ZNF395, TK2, DSEL, HSPB3, SNORA11D, CCL26, DOK4, RELA, IWS1, CCDC102A, SLC4A7, KPNA6, SPR, TOLLIP, LLGL1,
STAT5A, PPP2R5B, DNAJC24, NAGPA, CAMKK2, FBXO28, EFNB3, RELB, PIAS1, GOLGA3, DDX19A, B3GLCT, SERINC3, ANKRA2, GGNBP2, FKBP1A, CBX7, CSGALNACT2, ZNF770, STEAP3, TMEM54, PODXL, SLC35D2, MFAP1, SATB2,
EML2, GATAD2A, TCF4, TAF1, INHBB, LOXL4, PCYOX1, CLP1, UPF1, RDX, ERAP2, SERPING1, VPS37B, PBXIP1, AFAP1L1, NRP1, KRT15, HCCS, CYGB, RP9P, ROR1, AGO1, NBL1, SURF4, DUSP6,
SLC66A2, PLEKHO2, GALNT4, CHMP1A, GPR180, AP2A2, LOC644936, SCRG1, SENP5, MTRF1L, TNC, TMEM187, CTF1, AGBL5, HOXC10, PRELID1, INTS3, PAIP2, DAAM2, FGFRL1, RRP1, TM7SF2, LRRC17, BCAR1, ITGA3,
PCMTD1, EIF2S2, PHLDA3, ZBTB38, WIPI1, HSBP1, GNA12, CREB3L1, SPACA6, CYP4V2, DNAJB6, COL6A1, DCLK1, ADORA2B, PREP, STK10, EPM2AIP1, MYO1C, DHFR2, VPS4A, TRIM38, TNIP1, BSDC1, PSG3, H2AC6,
FAM180A, CHPF2, HOXD1, ZNF219, SNHG9, YIPF6, ALDH3B1, PDE7B, WDR27, HPCAL1, POLR2C, OSTM1, API5, KCNK6, RSPH3, SPTY2D1, CCNK, TRIB2, B3GNT6, TEF, EP300, TLE2, CPEB2, ARMC1, TMEM203,
PLCB4, TIMP2, IL7R, THUMPD1, APOBEC3C, TBC1D20, PSMG3, MTFR1, SEC13, CKB, DDX41, ZFAND3, SIAH2, RGS2, CDC20, COL7A1, EIF4EBP2, HMGA1, NFIC, SUPT4H1, GFOD1, NRXN2, PRKCE, RRAGB, HERC1
